Set: TESK1 knockdown 96h HCC515
Species: Homo sapiens
Database: Enrichr library L1000 Kinase and GPCR Perturbations
Set type: genes differentially expressed after knockdown, knockout, mutation or overexpression of the named gene
Resource: https://clue.io/

Up-regulated or higher (300):
ABCB6, ABHD8, ACOT11, ACOT8, ADRA1A, AGL, AMOT, AP4E1, ARK2N, ARMH3, ART1, ATP8B3, ATXN3, AVIL, B3GALT1, B3GALT5, BBS1, BET1L, BMP8A, BMP8B, BTN2A3P, BTRC, CABP5, CACFD1, CACNA1G,
CADPS, CATR1, CBARP, CCDC144A, CCDC57, CCT8L2, CDC14A, CDH20, CDHR5, CDKL5, CEP43, CHRNE, CLCN6, CNGB1, CNNM2, COQ8B, CPLX2, CRHR2, CRYBA1, CYP3A43, DALRD3, DDX49, DENND6B, DGKE, DHDDS,
DNAH2, DNAJA4, DNAJC28, DNAJC4, DOCK5, DOCK6, DPY19L1P1, DRD3, EEA1, EFCC1, EPB41L4A, EPB41L5, EPOR, ERC2-IT1, FABP2, FAM174B, FAM215A, FAM76A, FBXL18, FBXO4, FCGR1A, FDPS, FGF8, FN3K, FOXN3-AS2,
FSCN2, FSHR, GABARAPL3, GADD45GIP1, GARNL3, GCM1, GEMIN8, GFRA2, GHSR, GLP2R, GNAT1, GP5, GPR107, GPR135, GPR137, GPR176, GPR39, GPR4, GPR50, GTF2A1, H1-1, H3C1, HCRTR1, HDAC6, HES2,
HEXA-AS1, HIF1AN, HMGCR, HNF4A, HOXD9, HPS1, IDUA, INPPL1, ITGA9, ITSN1, JAK3, KCNA2, KCNH1, KCNK15, KIAA0087, KIAA1654, KLK15, KLRA1P, KMT2D, KPTN, KRT18, KRT19P2, KRT3, KRTAP5-9, L3MBTL1,
LATS1, LBX1, LCMT2, LDLR, LINC00474, LMF2, LMTK2, LOC100127886, LOC100287483, LOC100507619, LRIT1, LRRC75B, LRTM1, LSS, MAGEL2, MAP4K2, MAPK11, MBD2, MLNR, MMP24, MPL, MROH9, MRTFA, MSH3, MTRF1L,
MTUS2, MVD, MYCNOS, MYO7B, NCLN, NDUFAF7, NOP14-AS1, NOX3, NPR3, NR2C2, NR3C1, NR6A1, NRDE2, NXPH4, OCM2, OPN1SW, OPRM1, OR2J2, OR2W1, OR3A2, OR7E14P, OSGIN2, OTUD7B, PARP6, PAX3,
PCDHA10, PCYT1B, PDE6A, PEX16, PGPEP1, PKD2L2, PLSCR3, PML, PMS2P4, PODXL2, POLL, POLR2J4, PPARA, PPIEL, PPY2P, PREX2, PRKAA2, PRKRIP1, PSKH1, PTENP1, PTPRS, RASAL2, RASSF8, RAVER2, RBBP9,
RBMY2FP, RFX1, RFX3, RGS6, RIOK3, RNF185, RNF40, RPL19, RPL37, RPL39L, RPL7, RPS20, RPS24, RPS27, RPS28, RS1, RTEL1, RXFP3, RXRB, SACK1E, SARDH, SBNO1, SCAND2P, SH2D3A, SHANK2,
SHH, SIAH1, SIRT4, SLC12A4, SLC25A30, SLC25A42, SLC2A11, SLC2A4, SLC38A7, SLC5A4, SLC67A2, SLC6A2, SLC7A4, SLCO5A1, SNHG20, SNTB2, SOX1, SPAM1, SPATA6L, SPPL2B, SREBF2, SRGAP3, SSTR1, ST8SIA2, STAMBPL1,
STAT2, STK38, SULT4A1, TADA3, TAOK2, TAS2R14, TBC1D19, TBC1D22B, TBX2, TCL6, TLL2, TMEM242, TNP2, TP53BP1, TRIM26, TRIP11, TRMT44, TRMT9B, TRPC5, TRPM3, TTC22, TTLL5, TTTY2, TUBGCP2, ULK4,
VAV2, VHL, VPS16, VPS52, VPS53, WDTC1, WNT1, WNT6, WRNIP1, XCR1, XYLB, ZCCHC4, ZNF132, ZNF155, ZNF205-AS1, ZNF221, ZNF254, ZNF343, ZNF362, ZNF460, ZNF471, ZNF549, ZNF79, ZNF821, ZXDB

Down-regulated or lower (300):
AAMP, ABCG4, ABT1, ACOX1, ACRV1, ACTL7A, ACTL8, ACTR3, ACTR5, ADAM19, ADAM3A, ALDH1B1, ANAPC1, ANKH, ANKRD26, ANKRD40, ANXA2P1, AOC4P, APOBEC3G, ARHGEF11, ARL5A, ARPP19, ASB1, ATP6V0B, BIRC5,
BLTP3B, BRD7P3, BUB1, C14ORF56, C5AR2, CADM4, CAMKK2, CANT1, CAPN11, CASP4, CATSPERG, CBLB, CBX8, CCDC15, CCIN, CCKAR, CCNA2, CCNF, CCNT2, CDC25C, CDC45, CDCA8, CDK1, CDK11A, CEACAM3,
CEP162, CHAF1B, CHERP, CLEC16A, CLEC4E, CMKLR1, CNNM3, CNTFR, CNTLN, CNTN2, CRACDL, CRADD, CRNKL1, CRYGA, CSNK2A1, CSRP1, CT55, CTDP1, CTRB2, CTRC, CUL2, CXCR3, CXCR6, DDAH1, DDX31,
DHX34, DKFZP434A062, DNM1L, DSCC1, DUX1, DYNC1LI1, EDRF1, EMSY, EPB41L2, ERCC6L, ERN1, EWSR1, EXT1, FAM20B, FAM66D, FEN1, FIRRM, FN3KRP, FRMD4A, FRS3, G6PC2, GABRG3, GABRR2, GAD2, GEMIN2,
GEMIN4, GEMIN7, GET1, GGA3, GHRHR, GIPR, GJA8, GJA9, GLRA1, GLRX, GLYR1, GMEB1, GMNN, GNG13, GNL3LP1, GNPTAB, GOLGA8G, GOSR2, GPN3, GPR45, GRM8, GTPBP8, GVINP1, H2BC12, HERC3,
HJURP, HMOX2, HPCA, HRH3, IFNAR2, IL21, INCENP, ISG20L2, JPT2, KCTD2, KIF15, KIF18A, KIF18B, KIF2C, KMT2A, KNOP1, KNTC1, KRT8, LOC100127972, LOC100130741, LOC100131825, LOC100288594, LOC100506571, LUZP4, LYZL6,
MARCHF7, MAST2, MCM10, MDC1, METTL4, METTL8, MGAT5, MIER2, MON2, MORC3, MRPL24, MT4, MTA1, MTF1, MTMR8, MTMR9, MTNAP1, MTNR1A, MTNR1B, MTO1, MYF5, N4BP2L1, NAA11, NEIL3, NEK2,
NEUROD4, NGLY1, NME1, NMT1, NOC2L, NOVA2, NPAT, NPHP4, NRF1, NUBP2, NUCB2, NUFIP1, NUP85, OGFR, OR2F1, OR52A1, OR7C1, OR7E24, OSM, OTOF, PA2G4, PAM16, PANK4, PCDHB1, PDIA2,
PDSS1, PEG10, PHC2, PHLDB1, PIK3R4, PLSCR1, POFUT2, POLG, POLR1E, POLR2D, POM121L2, POPDC2, POU6F1, PPFIA2, PPP3CC, PRCC, PRDM16, PRKAG2, PRPS1L1, PRUNE1, PSG11, PSMD13, PTAFR, PWP2, PYHIN1,
QTRT2, RARB, RFC5, RGCC, RHO, RIPPLY3, RNF216, RNF34, RPS23, RRM1, RSPH6A, RXYLT1, S100A13, SART3, SENP2, SETDB1, SHCBP1L, SIGLEC7, SIRPB1, SLC35F2, SLC66A3, SMARCD2, SMC5, SMCHD1, SND1-IT1,
SPANXC, SRPK1, SRPK2, SSX3, STIL, STRN4, SUMO4, SUPT20H, TBCD, TERF2IP, TEX13B, TFAP4, TGFBRAP1, THAP4, THOC5, TIMELESS, TMEM186, TNFRSF25, TNP1, TOP2A, TP53BP2, TSSC4, TTK, TTLL4, TUBA3C,
UBAP2L, UBE2I, UBIAD1, UCK2, ULK2, UMPS, URI1, USP1, VRK2, WRAP73, XPNPEP1, XPO4, YARS2, YWHAH-AS1, ZBTB48, ZBTB7A, ZNF142, ZNF174, ZNF202, ZNF248, ZNF280B, ZNF282, ZNF500, ZNF783, ZSCAN32
